# NR1H4 knockdown 96h HA1E

Organism: Homo sapiens
Source: Enrichr library L1000 Kinase and GPCR Perturbations
Set type: genes differentially expressed after knockdown, knockout, mutation or overexpression of the named gene
Resource: https://clue.io/

Up-regulated or higher (300):
SPINT3, TFIP11, PCDHA2, ALDH1L1, KCNA10, CERS6, SH3BP4, GNG7, DOCK5, CDK5RAP2, MRM3, UFSP2, CACNA2D1, CHD3, PANK4, SLC49A3, FRMD4A, USP16, IL22, C14orf93, SH2B3, DGCR6L, RTF1, ROCK2, CRACDL,
PPM1A, SF3B4, MEF2D, ZFAND3, PAXIP1, DIS3, ZNF787, CD101, KCMF1, PRDM16, RNASEL, PRR11, CBX8, LUZP1, FEZ2, RPS3A, RAX, LARP7, CDHR1, SETMAR, ACAP1, LTA, SLC6A1, ETV7, PHKA1,
MAP3K20, ALX3, RPGRIP1, OSBP, RAB27A, HAUS5, ZBTB40, FOXL1, MCTP1, SIGLEC7, MGC2889, NT5M, IFI30, SLC16A5, MAP3K3, MZF1, IL21R, APBA3, NFKB2, ELL, TMEM143, METAP1, FDXR, KIF3B, STAR,
ACSS3, ESRRA, FSTL4, TRIM26, LOC441204, PTPN6, TF, IL13RA1, UBQLN4, H3-4, ZFTA, N4BP2L1, EDN2, SOD2, MAML1, ENGASE, PKD2L2, VPS53, ESR2, SPG21, SMIM14, SUGP2, SLC25A44, E2F1, SLC9A1,
TNFSF11, EIF3M, PLEK, SMAD5, MGAT4A, DYRK1A, GSK3B, CMTR1, PLCG2, TMEM94, HCG4, RBFOX1, RAD54B, CEBPB, TUBA1B, TRIM21, SMAP1, GNB5, ATP5F1A, TSPAN2, CHRND, TMEM74B, CORO7, CCNG2, CEP135,
GPSM3, FOXJ1, STRADA, CNOT8, TTLL5, ZNF395, TYMP, TRPC2, SLC7A2, KCNJ4, SLC25A3, SMC1A, ATP5PB, ELAPOR1, ADAM15, RNF19B, PDE1C, KRT19P2, WRN, PTPN1, TRIL, ALDOC, STAG3L1, FADS3, ACTR1B,
TRMU, MACIR, LCOR, FAM76A, CCNE2, UBA6, KAZN, RBFA, C11orf58, SELE, ZNF318, SLC12A9, CNOT4, N4BP1, ATP2B3, COL4A4, CD52, SLC24A1, MBNL2, ST3GAL4, CLN6, MAP2K5, DDO, IL33, SYT12,
NEUROG3, MRPL4, SCPEP1, RPS24, PML, PTEN, SCAPER, RGS14, SUPT7L, RREB1, SLC1A5, DHX30, GTPBP1, PMFBP1, CMKLR2, SCAI, MAGEB1, RNF6, CAMTA2, NOS2, PIWIL2, MTRF1, ST3GAL2, ASCL3, IQSEC1,
MST1, ECSIT, TLR3, HPS6, PRB3, FLJ20712, CHST10, SLC4A1, TDRD1, MAPK4, MRPL41, MYO15A, ATP6V1F, NOX3, VPS26A, LSR, INTS3, JAG2, MTUS2, RBM10, ME3, DLGAP4, TLL1, BBC3, C2CD3,
ATP5F1D, POLG, ARHGAP6, CRELD1, IDH2, LOC100131510, LCAT, E2F2, ACKR5, SSX2IP, SSX5, CCKAR, RPS6KB1, GPATCH2, BICRA, SNW1, TXN2, APOA1, PDE7B, PDPK1, OBP2A, ACTA2, ZNF576, TOP1, SH2D3C,
CFL1, CEBPD, FUT5, NAA38, ANKRD6, DHX58, PKDREJ, LMAN2, PHYHIP, TRPV5, NDUFAF5, STX12, KATNB1, GPX5, LINC00328, ABCB8, FSCN2, MAS1, CALHM2, RPL12, NUBPL, DCHS2, PDZRN4, HSD3B1, MTG1,
PIK3R2, LOC400084, RIMS2, SIVA1, RPAIN, ACHE, CLEC4E, CRHR2, SLC4A5, MORC2, GAR1, STAT5A, NIPBL, ETNPPL, RBP4, FBXO46, LOC100508797, AGAP2, TP53I11, DCXR, LOC100134713, FRAT1, GMIP, ZFC3H1, NBR2

Down-regulated or lower (300):
ABCD2, KRR1, SLC2A11, CDKN2A, ZNF778, OPRL1, FHL5, PIAS3, MPC2, ERGIC3, HRAS, NKTR, PCNP, CAPN10, IPO9, THY1, ASF1A, STATH, NUP88, MTNR1B, SLC5A4, DGUOK, CAPZB, CRCP, JCHAIN,
SYDE1, CARF, CAMKMT, SLC8A1, APBB1, MTCL2, LYST, MAP7D3, BARX2, IL36RN, TEDAR, GGA2, SLC9A5, RPGRIP1L, OLAH, VASH2, THRB, TOR1A, ARHGAP1, PSMD11, TM2D1, CDYL, DDX43, MROH7, OR7E19P,
PTTG3P, NIN, MAGEF1, USP21, NME1, OR1F2P, TNP1, RNF13, CAND2, FBXL2, IKBKB, SCAND2P, ADAM30, POU5F1B, PTGIS, CLUL1, BTN2A3P, KIR2DL4, EEF1AKMT2, SLC25A31, PGAM2, HMGB1, CDH16, ADAM2, GTF2A2,
ERBB3, KDM4D, CDK13, RNF32, WIPI2, COMMD9, METTL16, ULK4, OR2H1, VBP1, GREB1, EMID1, CKAP5, THTPA, TMPRSS2, HOXD9, PIM2, IGHG1, CHRNB3, HERC3, LRCH3, POLR3F, RRH, REM1, FMO4,
FSTL1, SLC33A1, MNT, LPCAT3, PPARG, DCTN5, NSG2, ADAM17, TCF7L1, KIDINS220, DGCR11, NTM, CSNK1G3, HAP1, ADAM20, MTMR8, ADAM18, RBM15B, SLC12A8, PMS1, ZNF480, KRT3, KIR2DL1, SKAP1, ADRA1D,
RBBP9, WDR11, FAM149B1, SLC67A2, KLK6, RXFP3, TTTY2, OR1A1, SQSTM1, STAMBPL1, UBE2L3, GPR176, PPT2, FXN, ATG16L1, NCAPH2, TMEM97, FHL2, USP5, USP49, CD40LG, ELOVL1, NPC1L1, KIF5C, TIMM10B,
ELAVL2, C1orf35, NHEJ1, ZMAT4, SPINT2, PMEPA1, ADAMTSL3, ADAM19, LOC100506469, IHH, TMEM222, SP4, SYT13, RPL27, PREB, EMX1, SMIM7, CLSTN1, PSG11, CMA1, HIRIP3, METTL18, FNDC3A, CCNT1, DNM1,
TOLLIP, HS3ST3B1, LHX5, RABIF, CRYGC, OR1D2, CASKIN2, NXPH3, CCDC144A, AARS1, P2RY10, NCR1, CT55, PCDHA5, GML, NSUN7, ATP8B2, DNM2, ARHGEF26, NME3, MTFR1, COX6A2, SPATA31C2, LCN1, CARD10,
CELA2A, IGHA1, INSRR, KIR2DS1, RNF185, FGF3, UBE4A, IFNB1, SH3TC2, ENOPH1, C6orf47, TIGD6, AP4E1, PNLIPRP1, AP4S1, GPN2, HTR5A, YTHDC2, SLC9A7, TRPM3, GNG10, TRGV5, VRK2, LOC100130741, MAP1A,
SLC5A5, RARS2, KIR2DS4, KRT9, GSTT4, EYA3, PRR34, BHLHE41, CRYBB3, TRAPPC4, KCNN1, DDX31, SCLY, AKIRIN2-AS1, PSD4, RAD51D, TUBB1, RASAL2, GNAO1, LIMK1, GFOD3P, VPS4A, PSG7, TPM1, LINC00312,
CHRNE, TMEM238L, POLDIP3, KIR2DL2, CD247, CETN1, ZNF391, MYH13, PRKACG, KNL1, HSD17B3, KIF2A, FSCN3, RGSL1, POLR1HASP, HYDIN, PCDHB13, LMAN1, CTSW, LSS, NOL10, MLEC, RGS19, POU4F2, PINK1,
FOLH1, AASDHPPT, HABP4, ACP1, CBLN1, HOXB6, SETD2, MROH9, NRIP2, VPS13A, LOC440792, PRDM5, GLCE, MIA2, DENND6B, OR10H3, CTRB2, PLA2G2E, CASR, MXRA5, KLF15, NUP42, RASSF8, SHMT1, RUSF1
